Set: brompheniramine-1335
Species: Homo sapiens
Database: Harmonizome dataset CMAP Signatures of Differentially Expressed Genes for Small Molecules
Set type: small molecule perturbation
Association: gene-small molecule associations by differential expression of gene following small molecule perturbation
Measurement: gene expression by microarray

Increased expression (100):
- A4GALT (alpha 1,4-galactosyltransferase (P1PK blood group))
- ADAM15 (ADAM metallopeptidase domain 15)
- AEN (apoptosis enhancing nuclease)
- ALDH2 (aldehyde dehydrogenase 2 family member)
- ANKRD12 (ankyrin repeat domain 12)
- ARFRP1 (ARF related protein 1)
- ASPSCR1 (ASPSCR1 tether for SLC2A4, UBX domain containing)
- ATP13A2 (ATPase cation transporting 13A2)
- ATP6V0A1 (ATPase H+ transporting V0 subunit a1)
- BCAP29 (B cell receptor associated protein 29)
- BTN3A1 (butyrophilin subfamily 3 member A1)
- CCDC106 (coiled-coil domain containing 106)
- CD6 (CD6 molecule)
- CLEC4A (C-type lectin domain family 4 member A)
- CLN8 (CLN8 transmembrane ER and ERGIC protein)
- CORO7 (coronin 7)
- CPT1A (carnitine palmitoyltransferase 1A)
- CRISPLD2 (cysteine rich secretory protein LCCL domain containing 2)
- CSGALNACT1 (chondroitin sulfate N-acetylgalactosaminyltransferase 1)
- CYP27B1 (cytochrome P450 family 27 subfamily B member 1)
- CYP3A4 (cytochrome P450 family 3 subfamily A member 4)
- DMAC2 (distal membrane arm assembly component 2)
- DUS2 (dihydrouridine synthase 2)
- E2F4 (E2F transcription factor 4)
- EML3 (EMAP like 3)
- ENO3 (enolase 3)
- ERN2 (endoplasmic reticulum to nucleus signaling 2)
- EXOC7 (exocyst complex component 7)
- FAM3A (FAM3 metabolism regulating signaling molecule A)
- FGL2 (fibrinogen like 2)
- FKBP15 (FKBP prolyl isomerase family member 15)
- FOSL2 (FOS like 2, AP-1 transcription factor subunit)
- G6PC3 (glucose-6-phosphatase catalytic subunit 3)
- GAR1 (GAR1 ribonucleoprotein)
- GPR21 (G protein-coupled receptor 21)
- GPSM3 (G protein signaling modulator 3)
- HCAR3 (hydroxycarboxylic acid receptor 3)
- HDAC7 (histone deacetylase 7)
- HEMK1 (HemK methyltransferase 1, mitochondrial release factors N(5)-glutamine)
- HOMER3 (homer scaffold protein 3)
- HSF1 (heat shock transcription factor 1)
- ICAM2 (intercellular adhesion molecule 2)
- IFITM3 (interferon induced transmembrane protein 3)
- INO80D (INO80 complex subunit D)
- INPP5D (inositol polyphosphate-5-phosphatase D)
- KCNK5 (potassium two pore domain channel subfamily K member 5)
- LDAF1 (lipid droplet assembly factor 1)
- LDB1 (LIM domain binding 1)
- LILRB3 (leukocyte immunoglobulin like receptor B3)
- LOC390998
- LPAR1 (lysophosphatidic acid receptor 1)
- LRRC1 (leucine rich repeat containing 1)
- MAN1C1 (mannosidase alpha class 1C member 1)
- MAP2K7 (mitogen-activated protein kinase kinase 7)
- MRM1 (mitochondrial rRNA methyltransferase 1)
- MRNIP (MRN complex interacting protein)
- NDE1 (nudE neurodevelopment protein 1)
- NFKBIB (NFKB inhibitor beta)
- NRP2 (neuropilin 2)
- NUDT18 (nudix hydrolase 18)
- OGFR (opioid growth factor receptor)
- OR7E156P (olfactory receptor family 7 subfamily E member 156 pseudogene)
- PAFAH2 (platelet activating factor acetylhydrolase 2)
- PCGF3 (polycomb group ring finger 3)
- PDLIM7 (PDZ and LIM domain 7)
- PEX10 (peroxisomal biogenesis factor 10)
- PEX6 (peroxisomal biogenesis factor 6)
- PLCB4 (phospholipase C beta 4)
- PMS2P2 (PMS1 homolog 2, mismatch repair system component pseudogene 2)
- POFUT1 (protein O-fucosyltransferase 1)
- POU3F1 (POU class 3 homeobox 1)
- PPFIBP2 (PPFIB scaffold protein 2)
- PPIL2 (peptidylprolyl isomerase like 2)
- PPP1R15A (protein phosphatase 1 regulatory subunit 15A)
- PYGB (glycogen phosphorylase B)
- QTRT1 (queuine tRNA-ribosyltransferase catalytic subunit 1)
- RASA3 (RAS p21 protein activator 3)
- RBM42 (RNA binding motif protein 42)
- RIN3 (Ras and Rab interactor 3)
- RPL13P5 (ribosomal protein L13 pseudogene 5)
- RPL18 (ribosomal protein L18)
- RRP12 (ribosomal RNA processing 12 homolog)
- RXRB (retinoid X receptor beta)
- SAPCD1 (suppressor APC domain containing 1)
- SCN10A (sodium voltage-gated channel alpha subunit 10)
- SGSM2 (small G protein signaling modulator 2)
- SLC12A9 (solute carrier family 12 member 9)
- SLC30A5 (solute carrier family 30 member 5)
- SLC35H1 (solute carrier family 35 member H1)
- STEAP3 (STEAP3 metalloreductase)
- STXBP6 (syntaxin binding protein 6)
- TAPBP (TAP binding protein)
- TMEM209 (transmembrane protein 209)
- TRAPPC9 (trafficking protein particle complex subunit 9)
- VCPIP1 (valosin containing protein interacting protein 1)
- VEGFA (vascular endothelial growth factor A)
- ZCWPW1 (zinc finger CW-type and PWWP domain containing 1)
- ZNF37BP (zinc finger protein 37B, pseudogene)
- ZNF609 (zinc finger protein 609)
- ZNF667 (zinc finger protein 667)

Decreased expression (99):
ST3GAL5, PEX13, ZNF552, THBS3, GPR63, ZNF324, ANTKMT, EGR3, ZNF787, RNF122, ZMAT5, USB1, CD151, ABHD17B, ASTE1, RFNG, NUDT2, ZNF536, MNAT1, PIM2, IGFLR1, ZNF304, MDM4, GIN1, H2BC9,
ANKRA2, CDKN2D, PITPNM1, TOR4A, ECI2, ELP3, GTF2IRD1, ELP6, PMM1, ZW10, C21orf91, PDLIM2, KDM5C, H1-4, GATC, ERAP2, ANKRD40, CCT6B, TTPAL, SLC25A22, TMOD3, NAT1, CCRL2, MYL5, TRIM26,
SLC35E3, LHFPL6, FHIT, ZNF747, C11orf71, LRRC37A2, NPIPB15, H4C11, TNFRSF12A, CIAO3, PEX26, MTRF1, STIM1, EPHX1, ANKFY1, TUBA3C, TMA16, FKTN, LRRC42, SAMD9, TCTN2, TGFBRAP1, TRIM52, EXD2, HRAS,
SNAP29, HYMAI, PLA2G15, N4BP2L2-IT2, ARHGEF3, RNF220, RNF121, GNA13, PARP16, TTC33, TRPS1, PYCR1, EXOC5, S1PR4, SLC12A6, RHBDF2, CDIP1, HPS6, TLCD3A, GALT, TAF15, TRAPPC14, RAB17, LRRK1
